Organism: Homo sapiens
Source: Enrichr library Sciplex Drug Perturbation Signatures 2025
Set type: genes differentially expressed after treatment with a drug or compound
Resource: https://jaspar.elixir.no/

Up-regulated or higher (500):
CLU, GGCX, SMIM14, MDM2, TOM1L2, ATP2A3, DNAH14, TSC22D2, LMNA, HSPB1, RPL18, CTNNA1, FBXO31, KCMF1, USP48, CLDN4, SQSTM1, PRDX1, PIK3C2A, AAGAB, ILRUN, ATOSA, RAD23B, PSD3, WDFY3,
PSMB7, ARL15, SFXN2, CPA6, ELOF1, PIP5K1A, PARD3B, KRCC1, EZR, RNF138, ZNF398, BCAR3, ACTN4, SAMD4A, TIAM2, PDE8A, ATXN7, RNF111, ADAM17, PHLDB3, ACTN1, EFR3B, DDHD1, PPFIA1, CDSN,
MYO9B, PARD6B, FOXP1, IGF2R, PLXDC2, CAMKMT, RGS6, PPP1R13B, UBE2H, MPZL3, PLEKHA5, PNKD, S100A10, MDN1, MAN1A1, ATRNL1, PHC3, S100A11, RNF115, STK38, EPPK1, SPAG9, PTPRG, JMJD1C, PPP2R5E,
RALA, MSI2, GTF2I, MINK1, TAC4, THSD4, MYO5A, ADAMTS9, MYT1, ELF3, RHPN2, AP2B1, ZMYM4, RBL2, ABAT, GSPT1, LARGE1, KYNU, KMT2C, AKAP8L, SIAH2, SYTL2, MED12L, RHEB, PRKG1,
TSPAN15, APBB2, PTPRK, UNC13B, ANK3, CCDC148, TMED8, NFAT5, NRG3, SCFD1, PPM1D, DAAM1, RPLP1, SIDT1, TENM3, ZMIZ1, POTEF, EEF1A2, FOSL2, SHANK2, ATF7IP2, MYO1E, SSH2, MAGI3, PXDN,
SGCG, PPP6R3, TPM4, MYO9A, SOS2, TOGARAM1, KDM4B, PRKAR1B, CDPF1, FLNB, PPM1B, KRT18, COG5, KLF6, PHLDA3, NRP1, ADNP, CTSB, ZBTB4, RAD9A, CYRIB, DAD1, KIAA0513, CNKSR3, SGSM2,
UBP1, RARG, TRAPPC10, LGALS3, NOS1AP, AFF1, SH3KBP1, TRPM7, NUP210L, HIVEP3, EEIG1, DGKD, WWTR1, TMEM120B, FAM174B, EIF4G3, RFX3, MAPK6, NRIP1, RHOD, SLX4IP, ERP44, ROCK1, BATF, SULF2,
DOCK1, FBXW7, EIF2B2, DOCK5, UBL4A, GPR137C, RNGTT, RBM47, TOP6BL, REXO2, N4BP2L2, ARID4B, CCT5, CTSH, CTNNB1, PFKP, ANO6, TRIM33, NEDD4L, ETF1, DHX36, H2AC6, TIAM1, MYL12A, ZMYND8,
HRNR, CEP104, MFGE8, ROCK2, ST3GAL3, AKAP13, DNMBP, CDYL2, CLIC4, RIMS2, PIGB, NIPBL, DNM2, TRAFD1, ZCCHC14, ARID5B, OXSR1, SHISA9, MAST4, TEX2, ZCCHC7, SNX29, ZDHHC14, SLC33A1, GPC6,
RNF139, YWHAG, SMAD3, PALS1, EHMT1, KRT80, ATP6V0A1, MKNK1, BASP1, INTS6, CABLES1, MYOF, TUT7, VPS35L, ARMC9, HS3ST3A1, CFDP1, MBNL3, UBE2B, MUC16, QRICH1, ECHDC2, ZDHHC17, EMC3, ITCH,
PARD3, ANXA2, CLASP2, ALCAM, EPB41L5, RAPH1, RPL30, SRGAP1, EXOC4, VAV2, RUNX1, COBLL1, DIP2C, ADAMTS17, H2BC8, GSE1, KRT19, CANT1, PEX3, TOP2B, CAMK1D, CDCA4, ELAPOR1, FLOT1, MEIS1,
IQCN, SUCLG2, EVL, SND1, RPL4, SYTL1, PRICKLE2, DPP9, EGR1, APTX, PTBP2, UACA, MTMR4, RALGAPB, IP6K2, BRF1, TM7SF3, WWP1, RBMS1, NAV1, MEF2A, BRMS1L, MALRD1, ATP11C, ESCO1,
ARHGAP1, INPP4B, ATF7IP, FBXO28, ABCC1, TMED10, SEMA4B, GBE1, AREG, TBC1D8, GDNF, TPD52L1, FAM241A, FHIP2A, ZBTB35, MIPOL1, TRAPPC9, RAB10, TMEM87B, VMP1, PDS5A, TFAP2C, ANKIB1, UBR4, UBE2D3,
GREB1L, TOB1, UBXN7, SERPINA3, ATP6V0E1, UGDH, ESPN, CTNND1, EXOC6B, BUD23, ABL2, TANC2, PAN3, NR3C1, DDB2, AP4E1, ORC4, SVIL, NUP210, TP53BP1, TGFB1, LURAP1L, RAB6A, CAPN8, ARF4,
PACS1, NFATC2, TBC1D22A, DNAJB6, GPATCH2, SEPTIN9, FRMD5, PLCB1, ERRFI1, SNTB2, ERBIN, FRYL, G3BP1, LPP, PODXL, MISP, SLC25A25, FTSJ3, SKIL, LRP11, NECTIN2, FBXL18, MRTFA, COP1, TJP1,
CTNND2, REV3L, CPEB3, ARFGEF2, USP34, MYH9, PSMB1, MYO1B, ABHD11, HDAC7, ARHGAP24, MARK3, DIP2B, GPRC5A, MBOAT1, AOPEP, CUEDC2, YWHAZ, MRPL13, APPBP2, PDZRN3, STOX2, HERC4, SARAF, FLNA,
COX6C, PRAG1, PCSK6, RALGAPA2, CALCR, SPINT2, TRIM37, KDM6B, CTSD, ZNRF3, TEAD1, PDLIM5, GPATCH2L, RERE, MACROD2, EPS8, ECHS1, PCNX2, GIT2, PUM1, ZNF316, ABCC5, JADE3, FOXK2, NCKAP5,
ZFAND3, PDCD4, NFX1, AUTS2, RNF19A, GAPDH, TAOK3, FAM133B, GREB1, FLVCR2, LRSAM1, ITPKC, JUP, CBFA2T2, ARHGAP21, SGMS1, WWP2, COL12A1, B4GALT1, GLRA3, COX6B1, DTNA, SPOPL, LHPP, PTGES2,
TIGAR, MDM4, KRT8, CPSF7, TJP2, SESN1, NR4A1, CTBP2, RPS21, BICD2, DPP8, PAWR, TNRC18, VASP, SNRPA, PPP6R2, GIPC1, STC2, MLPH, COXFA4, SLC35E2B, GRN, KMT5B, LMX1B, IGSF1,
USP25, ATXN7L1, TNFRSF10B, GSK3B, HOMER1, SMURF1, BAZ1A, MRPL10, GTF2IRD1, SLC9A1, NOPCHAP1, CLIP1, NEDD9, ABLIM2, MAP7, SCAF1, WDR44, NIPSNAP2, DNAAF9, ZC3HAV1, ZNF609, MICU1, TM9SF4, RIGI, TFDP2

Down-regulated or lower (498):
MSH2, TGOLN2, NAALADL2, NEBL, SMARCA2, MAP4, TXNIP, MYO1D, MUC1, SLC4A10, CSDE1, SEPTIN6, RAD21, TMBIM6, SEC63, GLG1, DDX6, BRCA1, DSPP, CEP128, IGF1R, CCND1, FREM2, CLPTM1, RAD51B,
DSTYK, PPP1R9A, RPS12, LGALS3BP, PBX1, SYPL1, MSH6, UBAP2, MCM4, MPHOSPH8, MTUS1, EEIG2, RNF103-CHMP3, EIF2AK1, RAPGEF1, ZNF292, LRRFIP2, ADAR, SETD5, CMIP, PSMD12, POLR1A, GNAI2, SRGAP2B, GAN,
PTPN11, TNK2, FGF12, SLC29A2, CHD7, NUDT3, SNRPD2, RPL13A, ATP1A4, GALNT6, HNRNPUL1, COG8, SLC38A1, ACBD6, STK4, LMNB1, UPF2, TOP2A, LRIG1, KMT2A, ABHD17B, RPS15, NUCKS1, LMAN2L, MCM7,
PRLR, LGR4, PRKDC, ADIPOR2, ZFHX3, KPNA2, NT5C3A, TPR, RPS29, ADAM10, TBL1XR1, ZNF431, DEK, WWC1, PRELID1, BRI3BP, NSD3, PCED1B, NEMF, PHF14, VRK2, CMSS1, BBX, SCAF11, MTDH,
RABGAP1, EIF4B, SQLE, SNRNP200, ZNF566, CCT3, DSCAM, SASH1, LSG1, LOC112694756, ZDHHC20, ANKRD50, PTBP1, KAT6B, MBTD1, ITGA2, ANLN, STT3B, VAPB, ATP5F1E, TNPO3, GEMIN5, TRIM56, PTMA, CDV3,
TPM3, PIP4K2A, FAF2, STRN3, SPIDR, CBL, ILF3, SHTN1, MYBL2, BPTF, OLA1, UBL3, RPS23, SMIM44, MRPL57, NUDCD3, NCOA3, PDIA4, CDC5L, ZMYND11, RFWD3, BCL2, TKT, SRRM2, ANKRD27,
MTHFD1, CENPP, THOC2, NHP2, GGA2, FAM120A, HACL2, SCLT1, NR2F2, CADPS2, CASP8AP2, SF3B2, OSBPL10, MMS22L, PFN1, HDGF, PDAP1, LDLR, GLE1, HMCN1, MBNL1, CHD6, METTL16, ACTR2, PLXNB2,
ATXN2, YWHAB, NSD2, SMARCC2, PLIN3, SMARCA5, FARP2, CYB561, HSPD1, LCLAT1, WDHD1, UBE2D2, STAU1, CERS6, ENOSF1, SCAPER, CENPN, USP14, BLTP3B, APP, TP53, ARHGEF11, HUWE1, YES1, AKAP9,
BDP1, SMC1A, FOXO1, RPS7, BRCC3, NDUFAB1, UBTF, DNAJB14, ISG20L2, SMG1, NUMA1, ESR1, RPL7L1, MBTPS1, BLTP1, SCD, XRCC5, HEATR1, USP9X, CAPZA1, ZNF638, ACACA, RPL7, PTP4A2, CDT1,
GOLGA4, CELSR2, ADGRV1, BRCA2, ANKRD36, STK24, GTF3C3, CAPZB, PA2G4, CNOT10, NUDC, MTSS1, WAPL, XPO1, KPNB1, CALM2, RITA1, AIG1, BRD3, SETX, RPL14, EPN2, RPL12, WDR73, ARHGAP26,
FANCD2, TBL1X, IGFBP5, UQCRQ, VKORC1L1, PTBP3, ASH1L, HNRNPF, AFF4, NUP58, SENP7, WWOX, TRPS1, GFRA1, UTP20, RPL35, DCDC2, SDK1, DTNBP1, CBX5, MAP3K2, PRRC2B, FTO, GRB2, MKI67,
IFI27, KIF4A, RPL21, NSMCE2, XPOT, IFI6, MTR, PRKCA, SLC7A2, TTC3, SF3B3, CENPF, HCFC1, HAX1, DCAF7, ASAP1, RSU1, FBXL17, ARID1A, USP32, PHACTR4, GATA3, KNL1, RPS8, MYSM1,
CANX, AP3D1, BCAS1, SPOP, CMC2, SON, BTAF1, TMEM181, LRBA, PSMD14, FBXW2, CENPE, PSMC5, FIGN, INSIG1, SMC4, USP8, AGAP1, ADGRG6, ADCY1, RPL34, HERPUD2, MEGF9, SKA2, COL4A5,
PRR11, ODF2, DST, PCGF6, DRC8, SYNE2, HMGN1, TIAL1, DIS3L, RBBP7, TUBB, TAX1BP1, ZNF652, SLC1A5, NOP58, KCNK6, EPHA4, RBBP6, WRN, FDPS, ASAP2, SLCO3A1, CUX1, RASA2, AKAP11,
TTF2, NBAS, CLTC, ZZZ3, CFAP44, VBP1, NT5C2, HELLS, NOTCH3, CENPB, PIKFYVE, PFDN4, DHTKD1, POLR1B, TOP1, RPL6, EHBP1, CARM1, ZSWIM6, NHSL1, DIDO1, H2AZ1, SAPCD2, GNA14, TAOK1,
OSBPL8, CD81, HACD2, ZRANB3, GON4L, NCKAP1, GPSM2, GNAS, SGO2, SLC25A1, CHD4, EIF5AL1, RPN2, TMEM150C, SLC44A2, SNRPB, SLC39A6, ZNRF2, VANGL1, BARD1, SET, GTF3C1, DBF4, KIF20B, UBE2G2,
HEATR6, RDX, RPS11, MED13, ANKRD11, GOLGB1, MGAT5, YWHAE, AFAP1, RPS2, NAP1L1, NPC1, ANKS1B, ARFGEF3, RPL15, PKP4, HSP90AA1, EEF1A1, RANBP17, SUZ12, HSP90B1, OXR1, TUG1, LARP1, H2AJ,
SYNGR2, RAB22A, XRCC4, ELP2, TRIM25, SUPT16H, EMP2, HLCS, CCNI, FAM13B, KIAA0319L, RPL31, BBLN, PBX3, CALR, BMP7, RPS6, KHDC1, ZBTB7A, KIAA1958, MAPKAP1, PCNT, GATAD2B, ALMS1, TRIO,
EIF4G1, RBBP8, SLC9A8, ASPM, RPS25, REEP3, GFM1, ABHD2, BRIP1, SFXN1, RPS9, ABI2, AMFR, HNRNPA3, SACK1B, LRRFIP1, IQGAP1, ENO1, RNFT1, TFF1, JARID2, INTS2, SMYD3, ACTG1, ELK4,
LMAN2, NF1, ATAD2, PMEPA1, ACAP2, LDLRAD4, BRD4, ERBB3, AMZ1, FBXO11, DNAJC22, FBXL20, CLDN3, COA1, RPS3, IMMP2L, HMGCS1, PCBP3, KIF14, GNPTAB, NINL, LRP1B, ARPC2

Gene set: MCF7 TOZASERTIB 10NM 24H
